# CPC006 NCIH1694 6H-ku 0060648 trihydrochloride-10.0

Organism: Homo sapiens
Source: Enrichr library LINCS L1000 Chem Pert
Set type: genes differentially expressed after treatment with a drug or compound
Resource: https://clue.io/

Up-regulated or higher (80):
- AASS (aminoadipate-semialdehyde synthase)
- ADCYAP1 (adenylate cyclase activating polypeptide 1)
- ALDH3A2 (aldehyde dehydrogenase 3 family member A2)
- ARHGAP6 (Rho GTPase activating protein 6)
- ARHGDIA (Rho GDP dissociation inhibitor alpha)
- BATF (basic leucine zipper ATF-like transcription factor)
- BCL7C (BAF chromatin remodeling complex subunit BCL7C)
- BRD3OS (BRD3 opposite strand)
- CALU (calumenin)
- CAPN10 (calpain 10)
- CARD8 (caspase recruitment domain family member 8)
- CCL17 (C-C motif chemokine ligand 17)
- CCND2 (cyclin D2)
- CCNF (cyclin F)
- CDC42BPA (CDC42 binding protein kinase alpha)
- CDS2 (CDP-diacylglycerol synthase 2)
- CEP104 (centrosomal protein 104)
- CEP68 (centrosomal protein 68)
- CFH (complement factor H)
- CHRDL1 (chordin like 1)
- CLASP2 (cytoplasmic linker associated protein 2)
- CLU (clusterin)
- CNPPD1 (cyclin Pas1/PHO80 domain containing 1)
- COPZ2 (coat protein complex I subunit zeta 2)
- COX7C (cytochrome c oxidase subunit 7C)
- DCAF11 (DDB1 and CUL4 associated factor 11)
- DPM2 (dolichyl-phosphate mannosyltransferase subunit 2, regulatory)
- DPT (dermatopontin)
- DSG2 (desmoglein 2)
- DTX2 (deltex E3 ubiquitin ligase 2)
- DYRK2 (dual specificity tyrosine phosphorylation regulated kinase 2)
- EI24 (EI24 autophagy associated transmembrane protein)
- ELP4 (elongator acetyltransferase complex subunit 4)
- ENSA (endosulfine alpha)
- EVI5 (ecotropic viral integration site 5)
- FRS2 (fibroblast growth factor receptor substrate 2)
- FZD1 (frizzled class receptor 1)
- GHR (growth hormone receptor)
- GNB5 (G protein subunit beta 5)
- GTF2H3 (general transcription factor IIH subunit 3)
- H2BC4 (H2B clustered histone 4)
- HNRNPL (heterogeneous nuclear ribonucleoprotein L)
- IDH3A (isocitrate dehydrogenase (NAD(+)) 3 catalytic subunit alpha)
- IFNW1 (interferon omega 1)
- IFT122 (intraflagellar transport 122)
- IL22RA1 (interleukin 22 receptor subunit alpha 1)
- ITGB5 (integrin subunit beta 5)
- ITGB6 (integrin subunit beta 6)
- KDM4A (lysine demethylase 4A)
- MIA2 (MIA SH3 domain ER export factor 2)
- NOP14-AS1 (NOP14 antisense RNA 1)
- NOTCH1 (notch receptor 1)
- NOX4 (NADPH oxidase 4)
- NRXN2 (neurexin 2)
- P2RY2 (purinergic receptor P2Y2)
- PCMT1 (protein-L-isoaspartate (D-aspartate) O-methyltransferase)
- PDGFRA (platelet derived growth factor receptor alpha)
- PNP (purine nucleoside phosphorylase)
- PRKX (protein kinase cAMP-dependent X-linked catalytic subunit)
- PTN (pleiotrophin)
- PTPRF (protein tyrosine phosphatase receptor type F)
- RAB3GAP2 (RAB3 GTPase activating non-catalytic protein subunit 2)
- RAD50 (RAD50 double strand break repair protein)
- RADX (RPA1 related single stranded DNA binding protein, X-linked)
- RASL12 (RAS like family 12)
- RBCK1 (RANBP2-type and C3HC4-type zinc finger containing 1)
- SIGLEC8 (sialic acid binding Ig like lectin 8)
- SLC17A7 (solute carrier family 17 member 7)
- SND1-IT1 (SND1 intronic transcript 1)
- SORBS3 (sorbin and SH3 domain containing 3)
- TAF1A (TATA-box binding protein associated factor, RNA polymerase I subunit A)
- TAPBPL (TAP binding protein like)
- TCP11L1 (t-complex 11 like 1)
- TRAP1 (TNF receptor associated protein 1)
- VAPB (VAMP associated protein B and C)
- VCAM1 (vascular cell adhesion molecule 1)
- WSB1 (WD repeat and SOCS box containing 1)
- WWC2 (WW and C2 domain containing 2)
- ZNF365 (zinc finger protein 365)
- ZRSR2 (zinc finger CCCH-type, RNA binding motif and serine/arginine rich 2)

Down-regulated or lower (55):
AIF1, TP53, RPL18, RECK, PLA2G4A, KCNJ5, MAST2, CPNE3, FAM215A, ECEL1, HCN2, ATG9A, CCHCR1, AKR1C1, ADCK2, FFAR2, CALM1, CYLD, RACK1, DAXX, CLN5, FOXJ3, CDK10, AP1M2, EHMT1,
HESX1, OPLAH, JADE2, GABRR2, TOP2A, IL1R1, ZMYM2, ESS2, REX1BD, BLK, SIKE1, CNDP2, RGS5, PKLR, CCL5, NR3C1, PMP22, ADM, ATP6V1D, EID1, CMPK1, ARID4B, CD81, BLOC1S1, ASF1A,
LOC1720, ALMS1, AOAH, CMAS, BCAT2
